Organism: Homo sapiens
Source: Enrichr library Table Mining of CRISPR Studies
Set type: hits from tables of published CRISPR screens

Genes (19):
- MELK (maternal embryonic leucine zipper kinase)
- AKT1 (AKT serine/threonine kinase 1)
- PRKCZ (protein kinase C zeta)
- CAMK1 (calcium/calmodulin dependent protein kinase I)
- STK24 (serine/threonine kinase 24)
- RPS6KA5 (ribosomal protein S6 kinase A5)
- RPS6KA3 (ribosomal protein S6 kinase A3)
- CHEK1 (checkpoint kinase 1)
- CDK2 (cyclin dependent kinase 2)
- AURKB (aurora kinase B)
- RPS6KA1 (ribosomal protein S6 kinase A1)
- PRKACB (protein kinase cAMP-activated catalytic subunit beta)
- RPS6KB1 (ribosomal protein S6 kinase B1)
- PKN2 (protein kinase N2)
- AKT2 (AKT serine/threonine kinase 2)
- MINK1 (misshapen like kinase 1)
- MAP2K2 (mitogen-activated protein kinase kinase 2)
- PRKAA1 (protein kinase AMP-activated catalytic subunit alpha 1)
- ROCK2 (Rho associated coiled-coil containing protein kinase 2)

Gene list: Mpkccd inhibitable intact pka kinases, PMC6391403 (Table3)
Study: PMC6391403
